LJP006 SKBR3 3H-torin-1-1.11
Homo sapiens, Enrichr library LINCS L1000 Chem Pert

Set type: genes differentially expressed after treatment with a drug or compound
Resource: https://clue.io/

Up-regulated or higher (42):
- RHOB (ras homolog family member B)
- NEFL (neurofilament light chain)
- IL6ST (interleukin 6 cytokine family signal transducer)
- TNC (tenascin C)
- EPHA3 (EPH receptor A3)
- ADD3 (adducin 3)
- FAM13A (family with sequence similarity 13 member A)
- STAR (steroidogenic acute regulatory protein)
- NELL2 (neural EGFL like 2)
- NREP (neuronal regeneration related protein)
- GARRE1 (granule associated Rac and RHOG effector 1)
- HERC5 (HECT and RLD domain containing E3 ubiquitin protein ligase 5)
- CCNG2 (cyclin G2)
- SOX4 (SRY-box transcription factor 4)
- SPARC (secreted protein acidic and cysteine rich)
- DAPK1 (death associated protein kinase 1)
- DCLK1 (doublecortin like kinase 1)
- NPC1 (NPC intracellular cholesterol transporter 1)
- ARID5B (AT-rich interaction domain 5B)
- TSC22D3 (TSC22 domain family member 3)
- SCGB2A2 (secretoglobin family 2A member 2)
- EAPP (E2F associated phosphoprotein)
- PLD3 (phospholipase D family member 3)
- PSPH (phosphoserine phosphatase)
- RBM47 (RNA binding motif protein 47)
- NEFH (neurofilament heavy chain)
- CHN1 (chimerin 1)
- CLCN3 (Cl-/H+ antiporter 3)
- TNFSF10 (TNF superfamily member 10)
- SYT1 (synaptotagmin 1)
- FGFR3 (fibroblast growth factor receptor 3)
- RETREG1 (reticulophagy regulator 1)
- CDKN1B (cyclin dependent kinase inhibitor 1B)
- DEPTOR (DEP domain containing MTOR interacting protein)
- GAS7 (growth arrest specific 7)
- RPL27A (ribosomal protein L27a)
- SELL (selectin L)
- CTH (cystathionine gamma-lyase)
- WASHC4 (WASH complex subunit 4)
- RPS11 (ribosomal protein S11)
- HAL (histidine ammonia-lyase)
- TNIP1 (TNFAIP3 interacting protein 1)

Down-regulated or lower (41):
A2M AKR1C1 AKR1C2 ANPEP BTG3 C3 C4BPA CCND1 CCNE2 CDC20 CDC25A CDCP1 CDKN2A CHI3L1 CP ETV1 FGL2 FOLR1 GABRP HOXB2 HPGD HSPA1A IGFBP2 IGHM IL17RB
KRT19 LCN2 MMP7 MYH10 PFN2 PPP1R3C PROM1 RARRES1 SERPINA1 SKP2 SLC5A3 SLC6A14 TACC1 TF TIMP1 TMEM158
